Organism: Homo sapiens
Source: Harmonizome dataset LINCS L1000 CMAP Chemical Perturbation Consensus Signatures
Set type: small molecule perturbation
Association: gene-small molecule associations by differential expression of gene following small molecule perturbation
Measurement: gene expression by L1000 assay

Increased expression (11):
- CASP10 (caspase 10)
- POLG2 (DNA polymerase gamma 2, accessory subunit)
- DNAJC4 (DnaJ heat shock protein family (Hsp40) member C4)
- ZNF667 (zinc finger protein 667)
- RAC2 (Rac family small GTPase 2)
- FRS2 (fibroblast growth factor receptor substrate 2)
- GLI2 (GLI family zinc finger 2)
- ZBED2 (zinc finger BED-type containing 2)
- ZNF587 (zinc finger protein 587)
- SENP7 (SUMO specific peptidase 7)
- KLHDC2 (kelch domain containing 2)

Decreased expression (5):
GDF5 CASK TNFRSF21 RAB27A C5

Set: benfotiamine
